Organism: Homo sapiens
Source: Enrichr library Proteomics Drug Atlas 2023
Set type: proteins whose abundance changes after treatment with a compound
Resource: https://www.nature.com/articles/s41587-022-01539-0

Up-regulated or higher (146):
EZR, UBR7, CBX1, ANKRD54, ATP5IF1, NUCKS1, MEGF8, RFX5, UPF3A, CYP24A1, COQ8A, TNNC2, LARGE2, ABTB1, CEP85, SCNN1A, HMGCR, SMARCC2, GAB1, TRIB1, RGL3, AIF1L, TCF7, NLGN2, H2AZ1,
ACTR1B, CCS, CDKN1C, RWDD2B, TYSND1, UNG, SLC2A13, ATXN1L, AXIN2, TPP1, ABCC2, UBXN6, FABP5, TVP23C, GRB7, UNKL, KMT2B, SPTA1, CYP4F22, MAFF, ARHGAP44, GLUL, GUCD1, ZNF8, ZNF428,
IGFBP3, BAHD1, RETREG2, KRT222, TCEA2, FAM32A, PWWP2B, S100A4, GAPDH, PGGHG, NDUFAB1, DSCAML1, NQO1, ITGB3BP, SZT2, PCMTD2, XTBD1, CYBC1, LRP4, PDCD4, CYP1A1, VPS37C, PITPNM2, HNRNPU, LTBP1,
COA5, VWA5B2, VSNL1, PTMA, ZGRF1, TMEM62, TPPP, PTMS, GINS4, ACVR2A, CLSTN3, TPM2, ZNF555, CYBRD1, HSPA1L, RTN2, SGCB, GRN, ZFP30, EMB, IMPA2, NR4A2, HFE, ZMYM6, MYL3,
UBE2E2, EIF4EBP2, GCLC, IRS2, WEE1, DHRS2, FBH1, ZNF587, USP19, KTI12, NARF, MSMO1, PPP1R16A, PCSK9, IRS1, PRSS23, APOBEC3B, CLDN3, SPTBN4, ZWINT, PBXIP1, APOBEC3F, MISP3, STMN1, MT2A,
C2CD4C, NAPRT, MIER2, HSD17B8, ZDHHC18, DENND3, EXPH5, XRCC2, CFAP410, TPM4, RAB24, DUSP6, PKM, APOBEC3D, APBB1, SCD, SORBS1, HNRNPA3, PFN1, TACSTD2, FADS1

Down-regulated or lower (148):
ABHD17C, ABHD5, AEN, ALOXE3, ANAPC11, ANKEF1, APOB, APOBEC3G, AREG, ASNS, ATMIN, ATP6V1F, B3GNT3, B4GALT5, BAIAP2, BAIAP2L1, BLZF1, BMP1, CA8, CALCOCO2, CD81, CDCA4, CDKN1A, CDS1, CEP104,
COL17A1, COP1, CPA4, CPEB4, CR2, CTNND2, DCLRE1B, DIXDC1, DNAH6, DNAH9, EFNB2, ENOX2, EVI5L, F3, FAM3A, FEZ2, FN1, FOXO1, FOXO3, FRS2, FUT1, GAREM1, GATD1, GPAT3, GRAMD2B,
GREB1, IFFO1, IFITM3, IFRD1, ITFG1, JUN, JUNB, KANK1, KANK3, KCNAB2, KIAA0586, KIAA1958, KLHL29, LAMB3, LAMC2, LPIN3, LRFN3, LRP10, LRRC58, LRRFIP1, MAP1LC3B2, MAP3K11, MED8, MID2, MIDN,
MLPH, MRAS, NAGS, NDFIP1, NECAB3, NFYA, NKIRAS1, NOCT, NOS1AP, NTN1, P4HA2, PABPC1, PCNX3, PHLDA2, PIGH, PIP5K1C, PLIN2, PMS2, POFUT3, POMP, PPP1R15B, PPP3CC, PRSS8, PXDN, PYROXD1,
RAB6D, RBPJL, RHOD, RPUSD1, RUFY2, SDC4, SEL1L3, SELENOK, SEMA7A, SERPINB8, SESN2, SGMS1, SIAH2, SLC30A1, SLC38A12, SLC39A8, SLC41A1, SLC7A11, SPATA7, SPIN4, ST6GALNAC4, STC2, SUCO, TAF11, TDG,
TGFBR3, THBS2, TM2D3, TMEM192, TMEM231, TNFRSF10A, TNFRSF21, TNS4, TOR1AIP2, TRAF3IP2, TRIB3, TRIM16, TTC9, TUBE1, UPP1, USP48, VDR, ZC3HAV1, ZDHHC8, ZNF100, ZNF195, ZNF480, ZNF77

Set: AS-605240
